LJP008 HT29 24H-pracinostat-3.33
Homo sapiens, Enrichr library LINCS L1000 Chem Pert

Set type: genes differentially expressed after treatment with a drug or compound
Resource: https://clue.io/

Up-regulated or higher (143):
MIR22HG, PCSK1N, IFI30, TMSB15A, BNIP3L, WIPI1, PHF20, RIMS3, MT2A, PLD3, TSPAN13, OAT, CTSL, CARMIL1, TM7SF2, ENPP1, PDPK1, H1-2, STOM, FTH1, SLC26A2, LGMN, STXBP1, PNMA8A, DHCR7,
NPC2, SULT1A1, MMP9, CP, THY1, METRN, PBXIP1, PRAME, C14orf132, TMEM45A, HMG20B, SC5D, CARHSP1, PRKAR2B, ALDOC, STIMATE, GSTM3, SNN, VWA5A, PSAP, ISG15, SYT1, TOX, ITM2A, PLA2G15,
MICB, GAA, LPCAT1, CHGB, NDN, GNS, IFI6, MAN2B1, FAM117A, EPHX1, CYP26B1, TPP1, TSPYL2, FOXO4, CRABP1, MXRA7, BEX3, LPIN1, AAMDC, GLRX, FBXO2, FADS3, HLTF, CHST12, MSX1,
CD59, JARID2, BLVRA, FUCA1, FADS1, VAT1, ADARB1, NUPR1, GNAI2, OPN3, CITED2, ADCY9, ABCB6, CDKN1C, BZW2, AMDHD2, NEAT1, CDKN1A, ISYNA1, SDC2, TSPAN4, OSTM1, FKBP1B, SQSTM1, ADA,
CHI3L2, OLFM1, MT1X, ATP6V1D, LTA4H, COMP, PSPH, TFAP2B, SELENOP, H2BC5, CD14, RTN2, PHGDH, NEU1, GRN, H2BC12L, FLNA, GABBR1, LAPTM4B, RRAGD, CADM1, PALLD, PAPSS2, TSPYL5, DMXL2,
CDC42BPA, RABAC1, CGRRF1, NPC1, CTSB, TNNT1, DNAJB1, CCDC92, INSIG1, GOLGA8A, CSTA, H2AC6, SERPINE2, TUBA1A, FZD2, LIPA, DLK1, SCPEP1

Down-regulated or lower (132):
- A2M (alpha-2-macroglobulin)
- ABCE1 (ATP binding cassette subfamily E member 1)
- ADGRE5 (adhesion G protein-coupled receptor E5)
- ADGRG1 (adhesion G protein-coupled receptor G1)
- AKAP1 (A-kinase anchoring protein 1)
- AKR1C2 (aldo-keto reductase family 1 member C2)
- ALDH3A1 (aldehyde dehydrogenase 3 family member A1)
- ALDH5A1 (aldehyde dehydrogenase 5 family member A1)
- ANP32B (acidic nuclear phosphoprotein 32 family member B)
- ANXA1 (annexin A1)
- ANXA10 (annexin A10)
- ARAP2 (ArfGAP with RhoGAP domain, ankyrin repeat and PH domain 2)
- ATP10B (ATPase phospholipid transporting 10B (putative))
- AUTS2 (activator of transcription and developmental regulator AUTS2)
- AZGP1 (alpha-2-glycoprotein 1, zinc-binding)
- BHLHE41 (basic helix-loop-helix family member e41)
- BHMT (betaine--homocysteine S-methyltransferase)
- C1QBP (complement C1q binding protein)
- CA12 (carbonic anhydrase 12)
- CAPN2 (calpain 2)
- CBFB (core-binding factor subunit beta)
- CCDC86 (coiled-coil domain containing 86)
- CCNE2 (cyclin E2)
- CD58 (CD58 molecule)
- CD74 (CD74 molecule)
- CDKN2A (cyclin dependent kinase inhibitor 2A)
- CHD1L (chromodomain helicase DNA binding protein 1 like)
- CPE (carboxypeptidase E)
- CTPS1 (CTP synthase 1)
- CTSE (cathepsin E)
- CYP2C8 (cytochrome P450 family 2 subfamily C member 8)
- CYP3A5 (cytochrome P450 family 3 subfamily A member 5)
- DDX21 (DExD-box helicase 21)
- DENND2D (DENN domain containing 2D)
- DPH2 (diphthamide biosynthesis 2)
- ECPAS (Ecm29 proteasome adaptor and scaffold)
- EMP1 (epithelial membrane protein 1)
- ENOPH1 (enolase-phosphatase 1)
- EPCAM (epithelial cell adhesion molecule)
- EPS8 (EGFR pathway substrate 8, signaling adaptor)
- FA2H (fatty acid 2-hydroxylase)
- FABP5 (fatty acid binding protein 5)
- FASN (fatty acid synthase)
- FHL2 (four and a half LIM domains 2)
- FOSL1 (FOS like 1, AP-1 transcription factor subunit)
- GALNT7 (polypeptide N-acetylgalactosaminyltransferase 7)
- GATM (glycine amidinotransferase)
- GNL3 (G protein nucleolar 3)
- GPRC5A (G protein-coupled receptor class C group 5 member A)
- GPX2 (glutathione peroxidase 2)
- GSAP (gamma-secretase activating protein)
- HGD (homogentisate 1,2-dioxygenase)
- HLA-DPA1 (major histocompatibility complex, class II, DP alpha 1)
- HNRNPAB (heterogeneous nuclear ribonucleoprotein A/B)
- HNRNPD (heterogeneous nuclear ribonucleoprotein D)
- HNRNPDL (heterogeneous nuclear ribonucleoprotein D like)
- HOXB2 (homeobox B2)
- HOXB6 (homeobox B6)
- HOXB7 (homeobox B7)
- HSPD1 (heat shock protein family D (Hsp60) member 1)
- IFI16 (interferon gamma inducible protein 16)
- IFRD2 (interferon related developmental regulator 2)
- IGHM (immunoglobulin heavy constant mu)
- IL1RN (interleukin 1 receptor antagonist)
- ITGB5 (integrin subunit beta 5)
- JADE2 (jade family PHD finger 2)
- KANK1 (KN motif and ankyrin repeat domains 1)
- KLK10 (kallikrein related peptidase 10)
- KLK11 (kallikrein related peptidase 11)
- KLK6 (kallikrein related peptidase 6)
- KRT13 (keratin 13)
- LRIG1 (leucine rich repeats and immunoglobulin like domains 1)
- MAFF (MAF bZIP transcription factor F)
- MAL (mal, T cell differentiation protein (MAL blood group))
- MANSC1 (MANSC domain containing 1)
- MAST4 (microtubule associated serine/threonine kinase family member 4)
- MBNL1 (muscleblind like splicing regulator 1)
- MCCC2 (methylcrotonyl-CoA carboxylase subunit 2)
- MME (membrane metalloendopeptidase)
- MMP7 (matrix metallopeptidase 7)
- MSLN (mesothelin)
- MSMB (microseminoprotein beta)
- MTHFD1 (methylenetetrahydrofolate dehydrogenase, cyclohydrolase and formyltetrahydrofolate synthetase 1)
- MYC (MYC proto-oncogene, bHLH transcription factor)
- MYOF (myoferlin)
- MYRF (myelin regulatory factor)
- NAXD (NAD(P)HX dehydratase)
- NBN (nibrin)
- NIBAN1 (niban apoptosis regulator 1)
- NPAS2 (neuronal PAS domain protein 2)
- NR2F2 (nuclear receptor subfamily 2 group F member 2)
- P4HTM (prolyl 4-hydroxylase, transmembrane)
- PDE4D (phosphodiesterase 4D)
- PDLIM1 (PDZ and LIM domain 1)
- PIK3C2B (phosphatidylinositol-4-phosphate 3-kinase catalytic subunit type 2 beta)
- PLBD1 (phospholipase B domain containing 1)
- POGK (pogo transposable element derived with KRAB domain)
- PPARG (peroxisome proliferator activated receptor gamma)
- PTBP3 (polypyrimidine tract binding protein 3)
- QDPR (quinoid dihydropteridine reductase)
- RAD23B (RAD23 nucleotide excision repair protein B)
- RIPK2 (receptor interacting serine/threonine kinase 2)
- SCEL (sciellin)
- SCUBE2 (signal peptide, CUB domain and EGF like domain containing 2)
- SINHCAF (SIN3-HDAC complex associated factor)
- SLC27A2 (solute carrier family 27 member 2)
- SLC35F2 (solute carrier family 35 member F2)
- SLC7A1 (solute carrier family 7 member 1)
- SLCO4A1 (solute carrier organic anion transporter family member 4A1)
- SMAD3 (SMAD family member 3)
- SMAGP (small cell adhesion glycoprotein)
- SORL1 (sortilin related receptor 1)
- SPATS2L (spermatogenesis associated serine rich 2 like)
- SPINK1 (serine peptidase inhibitor Kazal type 1)
- SPRR3 (small proline rich protein 3)
- SPRY2 (sprouty RTK signaling antagonist 2)
- SRC (SRC proto-oncogene, non-receptor tyrosine kinase)
- SRM (spermidine synthase)
- TACSTD2 (tumor associated calcium signal transducer 2)
- TAGLN2 (transgelin 2)
- TEX10 (testis expressed 10)
- TFAP2A (transcription factor AP-2 alpha)
- TMPRSS4 (transmembrane serine protease 4)
- TP53 (tumor protein p53)
- TSPAN8 (tetraspanin 8)
- UBE2C (ubiquitin conjugating enzyme E2 C)
- VWF (von Willebrand factor)
- WEE1 (WEE1 G2 checkpoint kinase)
- XBP1 (X-box binding protein 1)
- XIST (X inactive specific transcript)
- YBX3 (Y-box binding protein 3)
- YWHAE (tyrosine 3-monooxygenase/tryptophan 5-monooxygenase activation protein epsilon)
